PPAN
Homo sapiens, CM4AI KOLF21J CRISPRi Gene Perturbation Atlas, Harmonizome

Up-regulated genes (319):
ABCA1, ABCB8, ABHD12B, ACOT2, ACTL6A, ACVR1C, ADAMTS15, ADAP1, ADCY1, ADCYAP1R1, ADGRA2, ADGRB1, AGER, AHSP, ALDH1L2, ANKS1A, ANO7, ARHGAP45, ARSK, ARTN, ARVCF, ASAH2B, ASB16, ATG2A, ATP6V0A4,
BFSP1, BORCS8, BRPF3, BRSK1, BTN2A2, C14orf39, C16orf46, C16orf96, C17orf75, C1orf210, C2orf15, C2orf92, C6orf163, C6orf52, CABP1, CAMK1, CARD6, CCDC167, CCDC71, CCDC81, CCT7, CDK3, CELSR2, CES2, CFAP69,
CFL1, CHN2, CLVS1, CNDP2, CNIH2, CNTNAP5, COBLL1, CPLX2, CPT1A, CPVL, CREB3L1, CRTC3, CTR9, CYP2J2, DAZL, DCAF12L1, DCST2, DDX60L, DEDD2, DEF6, DEFB131B, DEGS2, DEPDC7, DIAPH3, DLGAP1,
DMRTA1, DNAAF11, DNAH10, DNASE1L1, DPF1, DPRX, ECRG4, ECT2, EEF1AKMT4, EHD1, EIF3C, EME1, ENPP5, ENTR1, EPAS1, EPHB2, ERV3-1, ETFDH, EXOC3L4, FAM20C, FAM241A, FAM86B1, FAXDC2, FECH, FGF20,
FJX1, FLCN, FSIP1, GADD45B, GLB1L3, GLDN, GLI1, GNPDA2, GNRH1, GOLGA6A, GORAB, GRIA1, H2AC4, H3C1, HAS3, HAUS3, HAUS5, HBQ1, HDAC2, HEXIM1, HGSNAT, HSD11B2, ID4, IDO2, IFT38,
IGLON5, IL27RA, IL32, INPP5E, IPPK, IQCJ, IQSEC1, IRAK1, IRAK4, KCNJ4, KCTD10, KCTD21, KEAP1, KIFAP3, KLK1, KREMEN1, KREMEN2, LAMC2, LCAT, LHFPL6, LITAF, LOXL3, LRRC19, LRRC37A2, LRRN3,
LSAMP, LTC4S, LUC7L3, MAP3K10, MAP3K11, MAP3K14, MAP3K15, MAPK13, MATN4, MBD1, MBOAT1, MCOLN1, MEGF9, MEPCE, MEX3D, MGAT2, MGLL, MUC12, MYO18B, MYO1A, N4BP2L1, NBPF26, NDUFB8, NEFH, NEXMIF,
NFKB2, NGEF, NHS, NKD1, NKRF, NLGN1, NLRP1, NOMO3, NR1D1, NRDE2, NUDT4B, NYAP1, OPRD1, PAMR1, PCDHA7, PCGF1, PCYOX1L, PDE4DIP, PEX16, PEX26, PFDN6, PIH1D2, PIK3C2G, PIP4K2C, PKHD1,
PKP2, PLAC8L1, PLAU, PLXNA2, PNMA2, PON2, PROM2, PSEN2, PTGES3L, PTPRN, PXMP4, R3HCC1, RAB2A, RAB39B, RAB3D, RBM43, RETSAT, RHBDL3, RHEBL1, RICTOR, RILPL2, RNASE4, RNASEL, RNF123, RNF208,
RNF31, RPL8, RRAGB, RTN4RL2, RUBCNL, RUMY2, RUSC2, SARS2, SATL1, SCAND3, SCARF1, SCIMP, SDHAF1, SERPINB8, SH3BGR, SHD, SKIDA1, SLC13A5, SLC15A3, SLC22A5, SLC25A48, SLC30A10, SLC50A1, SLC6A11, SLC8A2,
SLCO4C1, SLFN12, SMG9, SNX32, SNX6, SOX7, SP2, SPDYE5, SPIN4, SPTB, SREBF1, STOX1, SUSD3, SUSD4, SWT1, SYCE1L, SYDE2, TAGLN3, TBCCD1, TECPR1, TEK, TGFBR3, TMC1, TMED6, TMEM139,
TMEM269, TMEM35A, TMEM38B, TMEM62, TMSB15B, TMT1B, TNNT2, TPCN2, TRIM21, TRPC3, TSACC, TSC22D4, TSPAN12, TTPAL, TXK, USF1, VSTM2B, WDR45, WNT4, WSCD1, WWOX, XPA, ZBTB43, ZBTB48, ZC3H11C,
ZDHHC16, ZFAND2A, ZFYVE28, ZKSCAN3, ZNF181, ZNF226, ZNF304, ZNF324, ZNF354C, ZNF510, ZNF540, ZNF57, ZNF583, ZNF691, ZNF865, ZNF883, ZNF888, ZSCAN9, ZZZ3
